# CPC020 VCAP 6H-BRD-A49848186-10.0

Organism: Homo sapiens
Source: Enrichr library LINCS L1000 Chem Pert
Set type: genes differentially expressed after treatment with a drug or compound
Resource: https://clue.io/

Up-regulated or higher (47):
ADCY2, ALDH3A2, ALDH6A1, ALDOB, AMT, AMZ2, ANK1, APC2, ATP5MJ, BAHD1, BICD2, BSPRY, CACNA1I, CASKIN2, CBL, CCL5, CCR3, CD164, CD81, CDC14B, CEP97, CIB2, CLN3, COL11A2, DICER1,
DNAJC4, DPT, EHMT1, EML3, EP300, GABRR2, GTSE1, HHEX, HSP90B1, HSPH1, LOXL1, MELK, MISP, NREP, PLXNA1, PRB1, PTK2B, REG1CP, RITA1, SKIC2, SLC35F6, SYNGR3

Down-regulated or lower (34):
ALG6, CARD8, CDC42BPA, CMPK1, CPA2, CPNE3, CSK, DYRK1B, ERVMER34-1, FCGR2C, IDH3A, INTS9, IREB2, ITPR1, KCNJ12, KDELR2, KDM3A, KRT31, LILRA5, LOC100508797, LPCAT4, NCR1, NPAS2, OGT, PLXND1,
POLR2I, PPIA, PPP2R5D, PTPRK, SHTN1, TALDO1, TANC2, UBR7, ZNF821
